SA-1920453
Homo sapiens, Enrichr library LINCS L1000 Chem Pert Consensus Sigs

Set type: genes differentially expressed after treatment with a drug or compound
Resource: https://maayanlab.cloud/sigcom-lincs/#/Download

Up-regulated or higher (241):
ABL1, ACTG2, ADAMDEC1, ADGRG2, ADIRF, ADO, AGTR1, ALDH3A2, ANG, APOD, AR, ARG2, ARMCX1, ARMCX5, ATM, ATP1A2, ATP5MC2, ATP6AP1, ATP6V0D1, ATP8A1, ATP9A, BASP1, BCHE, BEX1, BEX3,
BEX4, BMX, BTG2, CACNA2D2, CCDC92, CCL5, CCR2, CD200, CD27, CDC25B, CDC42EP3, CDH1, CDH2, CDKN1B, CEACAM7, CFB, CHEK1, CHFR, CLCA1, CLCA4, CLEC2D, CLU, CNN1, COBLL1, COL4A5,
COL4A6, COL9A2, CRABP1, CRYM, CSRP1, CST3, CTH, CTSH, CUX2, CXADR, CXCL11, DACH1, DAZAP2, DCLK1, DDX3Y, DEFB1, DMXL1, DNAJB14, DNAJC12, DRC8, DSP, ECHDC2, EGR2, EHHADH, EIF1AY,
ELOVL6, EMX2, ENOPH1, EPCAM, EPN2, ERBB2, ETS1, FABP1, FAM117A, FGF13, FGL2, FKBP11, FLI1, FMO5, FUS, G3BP1, GATA3, GMPR, GNLY, GPR137B, GPR183, GPRASP1, GREB1, GREM1, GZMK,
HMGB3, HMGN5, IFT27, ITGB7, JCHAIN, KCNAB1, KCND2, KCNJ2, KCNMB1, KCNN2, KDM5D, KL, KLRB1, KRAS, L1TD1, LAMP2, LCK, LDB3, LDOC1, LEFTY1, LGALS2, LILRA2, LILRB4, MAGED1, MAOA,
MAP3K7CL, MAVS, MCTP1, MLPH, MRPS2, MS4A12, MSMB, MT1F, MT1G, MT2A, MUC4, MYH10, MYL6, MYLIP, NANOG, NAP1L2, NAP1L3, NAV2, NDUFA1, NFKB2, NKG7, NOVA1, NPC2, NPY1R, NSG1,
OLFM4, OXA1L, P4HTM, PBLD, PCGF2, PCP4, PDE4DIP, PDGFD, PDLIM5, PDZK1, PDZRN4, PEG3, PENK, PLCB4, PLN, PLPPR1, PNMA8A, POU2AF1, PPM1B, PRUNE2, PSMD3, PTK2, PTPRD, PTPRN2, QPCT,
RAB11FIP2, RASGRP1, REG1A, RHOBTB1, RLN2, RNF167, RP2, RPS4Y1, RTN1, RUNX1T1, SALL1, SAMSN1, SCG5, SEL1L3, SEMA4C, SEMA6A, SERPINA1, SEZ6L2, SHTN1, SIDT2, SLAMF7, SLC27A3, SLC47A1, SLC4A4, SLCO4C1,
SMARCA2, SORBS2, SPINT2, SSR4, STAG2, STXBP2, SYT1, TAPBP, TCEAL2, TFF1, THAP10, TLR4, TMEM176B, TMEM254, TMEM255A, TMEM35A, TMX4, TNFRSF17, TOX3, TPK1, TSPAN15, TSPAN6, TSPAN8, TSPYL4, TST,
TUBA1A, UBE2J1, UGT2B15, UGT2B17, USP9Y, WFDC2, ZBED8, ZBTB10, ZBTB20, ZBTB38, ZDHHC11, ZNF331, ZNF350, ZNF432, ZNF83, ZSCAN16

Down-regulated or lower (249):
ADM AKR1C1 AKR1C2 AKR1C3 ALOX5 ALOX5AP ANGPT1 ANXA1 AQP4 ARG1 ASPH BRPF1 C1QB C1R C1S C7 CA2 CADM1 CALML5 CASP2 CASP8 CAV1 CAV2 CCDC86 CCNE1
CD163 CD248 CD34 CD36 CD82 CD83 CDA CDK16 CDKN1C CENPU CGA CHI3L2 CHN1 CHPT1 CIDEC CLEC2B CNN3 COL15A1 COL3A1 COL6A3 COLEC11 CRK CRKL CRLF3 CSRP2
CTSL CTSZ CUX1 CXCL8 CYP26B1 CYTL1 DCLRE1C DDX10 DFFA DHRS3 DKK1 DMD DNMT1 DSE DSG3 ECM1 EIF2S3 EIF4G1 EIF5B ELK3 ELN EMP1 ENAH EPHA3 FABP5
FABP7 FBN1 FCN3 FDX1 FGFBP1 FOXC1 FOXD1 FSCN1 FSTL3 FYN G0S2 GALNT2 GJA1 GJB3 GLUL GNAI1 GOLM1 GPRC5A HACD3 HDDC2 HEBP2 HNRNPL HOXC6 ICAM1 IFRD2
IGF2BP3 IGFBP4 IGFBP5 IL1R1 IL1RAP ING2 INHBB ITGA6 ITGAE ITGB4 KCTD12 KIF13B KLK10 KRT17 LAMA4 LAMB1 LDLR LGALSL LIF LIPE LMO3 LMO4 LPL LTF LUM
MAFG MAGEA12 MAGEA3 MAGEA6 MAN1A1 MAP3K5 MAP7 MARCO MCM10 MCUR1 ME2 MGLL MKNK1 MMD MMP19 MMP2 MMP9 MRTFB MXRA5 MYO1B MYRF NBPF10 NDNF NEBL NFATC3
NHERF1 NLRP2 NOTCH3 NQO2 NR2F6 OLFML2B OPN3 OSMR P2RX5 PALLD PC PCOLCE PDGFRB PERP PFKFB3 PGGHG PITX1 PLIN2 PLTP POPDC3 PRKD3 PRRX1 PRSS21 PTPN2 PTPRZ1
PTRH2 PUS7 RAB11FIP1 RBMS1 RDX RFC2 RGCC RGS2 RHOBTB3 RHOF RHOH RIOX2 RND3 RNF141 RNFT1 RPP38 RRS1 RTCA RUNX1 S100A9 SCARB2 SEC14L1 SENP6 SERINC1 SERPINB3
SERPINB4 SERPINB5 SERPINE2 SERPING1 SFTPC SGCE SKAP2 SLC16A1 SLC2A1 SLC2A5 SLC39A4 SMC1A SPARCL1 SSX1 STAM STAR STEAP3 STK17A SVIL TBL1XR1 TCFL5 TES TFRC THBD THBS4
THY1 TIMM9 TM4SF4 TMEM70 TNC TNS3 TP53BP2 TPD52L1 TPM4 TSPAN13 TSPAN7 TUBGCP4 TWIST1 TXN UBE3B UTP11 VPS28 VSIG4 WNT5A YTHDF1 ZEB1 ZKSCAN1 ZMAT3 ZNF395
